Organism: Homo sapiens
Source: CM4AI KOLF21J CRISPRi Gene Perturbation Atlas, Harmonizome

Up-regulated genes (248):
ABCA4, ABHD10, ACKR3, ACOX2, ACP3, ACTR3B, ADAMTSL5, ADH4, ADRB2, AKR1C1, ALDH1A2, AMH, ANXA8, AP2S1, APOF, APOL6, ARHGAP32, ARL8A, ARRDC2, ARSA, ATRAID, ATXN7L2, BBS12, BCO1, BCO2,
BFSP2, C10orf105, C10orf90, C1QTNF12, C5orf47, C6orf118, C9orf153, CARNS1, CASKIN1, CASS4, CCDC152, CCDC158, CCDC194, CD68, CEBPA, CEP19, CHGB, CHRD, CIST1, CITED1, CITED2, CLEC4A, CLEC4D, CLEC4G, CPM,
CPTP, CRYBA1, CRYGS, CYP26A1, DAB2, DDX49, DEF6, DHRS2, DHRS9, DNAJC9, DRC12, DUS1L, DYNLT1, EDRF1, ELAVL3, ELN, ENTREP2, EPPK1, ESAM, ESX1, FBLN7, FBP1, FER1L6, FGF21, FGF8,
FIMP1, FRMPD2, FRRS1L, GABRD, GAD1, GBP4, GDF6, GFY, GIP, GIPR, GLB1L2, GLIPR1, GPNMB, H2BC13, H3-4, H3-7, HEPACAM, HLA-DMB, HLA-DOA, HLA-G, HNRNPLL, HPX, HRH1, HTR3E, HTR4,
HTR6, HUS1B, ICAM5, IL11, IL17C, IL4R, IL5, IL7R, INHA, KLK6, LAG3, LCP2, LGALS4, LGR5, LHB, LMAN1, LMTK2, LOC124906010, LRRC20, LRRC75B, LURAP1L, LYG2, MAGEA12, MAP3K6, MAPK11,
MCHR1, MDM4, MFRP, MICALL2, MLH3, MRO, MXD1, MYO7A, NBPF8, NCCRP1, NELL1, NETO2, NGRN, NHS, NICN1, NLRP2, NPIPB7, NR1D1, NTNG2, OOSP3, OR2H2, OR52H1, OR6F1, OVOL3, P2RY4,
PAQR6, PARP11, PATL2, PBX1, PCDH20, PCDHB1, PDE6C, PDGFB, PDZRN4, PEAK3, PF4V1, PIWIL1, PLCD4, PLET1, PLSCR2, POLG2, POPDC2, POTEF, POTEJ, PRAP1, PRKD1, PSMC3, RAB10, RAB36, RAMP3,
RASAL1, RASGRF1, RBM12B, RCAN3, RELL2, RGPD1, RIIAD1, RIPK4, RNASEL, RNF183, RNF215, RNF222, RRAGB, S100A14, SBSN, SCN3A, SDS, SEPTIN11, SERPINI2, SIGLEC11, SLC22A25, SLC28A2, SLC2A14, SLC2A7, SLC2A9,
SLC30A7, SLC36A2, SLC39A4, SLC46A3, SMIM18, SMIM41, SORBS2, SOX21, SP140, SPAAR, SPAG11B, STAC2, STK32A, SWSAP1, SYCP3, SYNPO, TBC1D9, TDRD1, TEX46, TEX48, TFEB, THEM6, TMEM121, TMEM235, TMEM81,
TNS4, TOMM34, TOMM40L, TRIM54, TTC21A, TTC36, TTLL8, TUBGCP5, TWIST1, UFSP1, UMOD, VCX, XK, XKR3, ZFP3, ZNF184, ZNF436, ZNF593OS, ZNF619, ZNF774, ZNF831, ZNF888, ZNHIT2

Silenced gene: PPM1K
